Organism: Homo sapiens
Source: Enrichr library LINCS L1000 Chem Pert
Set type: genes differentially expressed after treatment with a drug or compound
Resource: https://clue.io/

Up-regulated or higher (22):
- ADCY2 (adenylate cyclase 2)
- ADH5 (alcohol dehydrogenase 5 (class III), chi polypeptide)
- AKT1 (AKT serine/threonine kinase 1)
- ANK2 (ankyrin 2)
- APC2 (APC regulator of Wnt signaling pathway 2)
- ASAP3 (ArfGAP with SH3 domain, ankyrin repeat and PH domain 3)
- ATP5MJ (ATP synthase membrane subunit j)
- C19orf53 (chromosome 19 open reading frame 53)
- CACNA1I (calcium voltage-gated channel subunit alpha1 I)
- CASP1 (caspase 1)
- CD28 (CD28 molecule)
- CDKN2D (cyclin dependent kinase inhibitor 2D)
- CEP97 (centrosomal protein 97)
- DOK4 (docking protein 4)
- DRD1 (dopamine receptor D1)
- ETF1 (eukaryotic translation termination factor 1)
- GET1 (guided entry of tail-anchored proteins factor 1)
- GNAS (GNAS complex locus)
- MCM3 (minichromosome maintenance complex component 3)
- PPIB (peptidylprolyl isomerase B)
- TAF1D (TATA-box binding protein associated factor, RNA polymerase I subunit D)
- WDR26 (WD repeat domain 26)

Down-regulated or lower (27):
- AAK1 (AP2 associated kinase 1)
- AHCYL2 (adenosylhomocysteinase like 2)
- APOC1 (apolipoprotein C1)
- ARFGEF1 (ARF guanine nucleotide exchange factor 1)
- ATP6V0A1 (ATPase H+ transporting V0 subunit a1)
- ATP6V0E1 (ATPase H+ transporting V0 subunit e1)
- ATXN7L1 (ataxin 7 like 1)
- CCDC92 (coiled-coil domain containing 92)
- CCND1 (cyclin D1)
- DTX2 (deltex E3 ubiquitin ligase 2)
- FRS2 (fibroblast growth factor receptor substrate 2)
- IDUA (alpha-L-iduronidase)
- ITCH (itchy E3 ubiquitin protein ligase)
- JAG2 (jagged canonical Notch ligand 2)
- KCND3 (potassium voltage-gated channel subfamily D member 3)
- LOX (lysyl oxidase)
- MACF1 (microtubule actin crosslinking factor 1)
- MAPKBP1 (mitogen-activated protein kinase binding protein 1)
- MARS1 (methionyl-tRNA synthetase 1)
- NPRL3 (NPR3 like, GATOR1 complex subunit)
- NRXN3 (neurexin 3)
- QTGAL (queuosine-tRNA galactosyltransferase)
- RELB (RELB proto-oncogene, NF-kB subunit)
- SHC1 (SHC adaptor protein 1)
- SOS2 (SOS Ras/Rho guanine nucleotide exchange factor 2)
- TOR1AIP1 (torsin 1A interacting protein 1)
- WASHC3 (WASH complex subunit 3)

Set: CPC010 PC3 24H-t0516-4420-10.0
